# INPP5B

Organism: Homo sapiens
Source: CM4AI KOLF21J CRISPRi Gene Perturbation Atlas, Harmonizome

Up-regulated genes (262):
FOXC1, LRRC43, NOX3, CD79A, STYXL2, CD19, CT55, CLCNKA, GTSF1, GNAT3, ATG10, KIRREL2, FGF4, POTEM, CTXND2, TCIM, PCDHA7, FAM240C, SMIM35, LTK, CAMK2B, CRIPTO3, LDHAL6B, RAPSN, TTC22,
DMRT1, PGM5, CFAP45, KLK7, NDRG1, UBE2L5, ARHGAP31, PTPRQ, FAM25C, BLNK, NLRP8, CRYBA1, HK3, SPATA25, TMPRSS3, DGAT2, FABP2, EYA4, OR2J3, PNMA8B, IRF8, NR0B1, PEAK3, KLHL6, CNOT10,
KLHL35, ZNF556, CDKN2A, GALNT9, C1orf216, ADH1A, CRYBG2, MSH4, GLIS2, NCR2, SLC17A3, SP5, CPN2, DNAJC28, CCN6, PTGDR2, VXN, ZBTB16, GJA9, PCDHGA4, SRP68, SSTR1, LIPF, MYOT, HSD17B13,
HSPB7, CDHR5, MPIG6B, TMEM86A, VPS26C, RNASE9, GMNC, HLA-G, MBOAT4, CFAP299, PPEF2, GOLGA8K, PHIP, MAB21L2, DDX4, ALOX12B, NIM1K, PCDHA8, OR2L2, SPDYE11, SACK1A, MUC20, ST6GALNAC1, XPNPEP2, TMEM225B,
CYP4F12, RFX6, OTUD6A, RBP4, GPR63, SEMG1, AQP7, SDAD1, GATA1, TMCC2, LAMB4, CLRN1, SCG2, CLEC14A, ZIC4, AFAP1L1, P2RY6, SPOCK2, DEPP1, TLR6, DNAAF6, CHRDL1, PELP1, HSPB2, SLC22A10,
MC5R, CORO6, THBD, ZPLD1, ADAM2, OSTN, TRHR, PCDHA13, SPATS1, NHLRC1, TYR, LRP1, FRMPD1, IL37, PCDHA2, TPPP3, MUCL3, POU3F2, GLT6D1, NR6A1, LOXL4, NOTO, CCN4, PLGLB1, MKRN3,
UGT1A8, TAF7L, TAS1R1, ACSL3, KIF2B, FAM9B, GP1BB, DEFB134, CYTH4, DOC2B, AKAP8, SRPK1, CIMAP1B, DHRS2, PDC, PI16, C17orf107, CAPN11, TOB1, SLC6A17, KDM6A, SP4, ADAP1, ABCG8, AURKC,
CCDC116, IFITM5, EPHA5, LTB, AP3M2, TAFA1, SERPINE3, TRPM5, DRC5, TRAPPC3L, CDHR4, ZNF831, HEATR4, SPRR2F, SERINC4, TNS4, MPL, FNDC7, FCGR2A, SERF1B, AKAP14, PLAAT2, CALCA, CPA2, USH1G,
FAM151A, DLX3, C22orf31, SPMIP10, FCHO2, LMOD3, CD300A, ADTRP, C16orf78, C1orf162, CAPN14, DAO, MAPKAPK2, IDI2, AKR1B15, PIWIL3, GLDC, ANKRD20A1, HP, HIGD1C, ZNF575, ATOH8, ABCB11, TAL2, BNIP3,
SPACA3, TNNI2, BATF, SPDEF, ABCA13, CSMD1, SPINT3, PRR22, CIB4, SPAG6, SNX31, TAF9B, FUT3, AP1AR, PTPRF, SEZ6L, UQCRFS1, VWC2L, COL6A6, ARHGEF25, AKNAD1, IFI27, CEP85, ZNF513, SLC2A5,
APOL1, FRRS1, RIPK1, NRN1, GLOD5, ANXA8, ALB, ENTREP2, PTH, TEKT3, SPINK14, ACSM5
